OPN3 knockdown 96h PC3
Homo sapiens, Enrichr library L1000 Kinase and GPCR Perturbations

Set type: genes differentially expressed after knockdown, knockout, mutation or overexpression of the named gene
Resource: https://clue.io/

Up-regulated or higher (300):
ABCA6 ACKR5 ACSBG1 ACYP2 ADAM11 ADTRP AIRE ALDH2 ALDH4A1 ALKBH4 ALX4 ANXA2P1 APC APOL6 AQP7 ARC ARHGDIG ARHGEF15 ARHGEF38 ARID5B ARNT ASIC3 ATG2B ATP11A ATP6V1C1
ATXN2L BACE2 BCAS4 BCORL1 BMP3 BRAF BRF1 BRSK2 CADM3 CASK CASP10 CASP2 CASS4 CATSPERB CBX2 CBX8 CC2D2B CCDC40 CCDC57 CCDC70 CCDC85B CCKAR CCN3 CCT8L2 CDON
CEACAM1 CEP131 CEP97 CETN1 CNMD CNR1 CNTN6 COL4A3 COQ8A COQ8B CPA4 CREB5 CREBZF CYBC1 CYP39A1 DAB2 DALRD3 DCAKD DDIT4 DDO DEFB126 DMWD DNAH3 DNAJC1 DNASE2
DNM2 DSTYK DYRK1B DYRK3 EDIL3 ELAC2 EMX1 EPB41L4A EPB41L4A-DT ETNK1 ETV3 FAM120C FAM182B FAM215A FDFT1 FLJ20712 FOXD3 FOXJ3 FSCN3 FST FUZ GABRB2 GABRR2 GBX1 GDI2
GJB4 GNL2 GPNMB GPR31 GSTZ1 GZMM H2BC7 H4C7 HAP1 HES1 HOXC11 HOXD12 HSPB2 HTR4 HYAL1 ICAM1 ICAM3 IL12RB1 IL13RA1 IL9R INCENP IP6K2 KCNA2 KCNAB2 KCNQ3
KDELR1 KIF1A KIF5B KIR3DL3 KLHL1 KLHL12 KPNA2 LAMA3 LAMA4 LENEP LGMN LOC145678 LOC729164 LONRF3 LPCAT1 LRP3 LUZP2 LZTS1 MAMLD1 MC3R MC5R MCCC2 ME2 MFN1 MGRN1
MIR622 MLF1 MLXIP MORF4L1 MPIG6B MRPL41 MRPL46 MRPS31 MTMR8 MTPAP MVP MYH14 MYO7A MYOC MYT1 NAP1L1 NBR1 NDRG3 NDST1 NDUFA10 NEUROD2 NHLH2 NLGN3 NMI NOCT
NOX5 NPC2 NPIPB3 NSD1 NTRK2 NUDT7 OAS1 OR10C1 OR7E19P OTUD4 PARP3 PARVB PCDHA10 PCDHA3 PCDHGA8 PDE1C PDE4C PDE7B PDGFA PHGDH PIP4K2A PLD1 PLEKHB1 PNO1 POLR3B
POU3F3 PPCDC PPFIA2 PPM1G PPP1R37 PPP2R2B PRKCH PRO2964 PSMA6 PTK2B PTPRN2 PTPRS QTGAL RAB4A RAB6B RAD52 RALGDS RAP1GAP RARB RAX RBP3 RFX1 RGS6 RPL27A RPL4
RPLP2 RPP25 RPS27A RRN3P1 RSPH14 RXFP3 RYR2 SARDH SBNO1 SCAND2P SCN1A SFRP5 SH3BP2 SHQ1 SIRPA SLC22A11 SLC2A9 SLC35A2 SLC6A7 SMO SMR3A SNAPC2 SP110 SPATA6 SPI1
SPINT1 SPTLC2 SRPK2 SSTR3 STAM2 STRN SV2B SYNGR4 TACR1 TAOK2 TARS1 TARS2 TAS2R3 TAS2R7 TBC1D17 TGM2 THRB TIMP2 TK2 TLE3 TLR4 TNFRSF10B TNKS2 TNNI2 TNPO2
TPSG1 TREX1 TRIM52 TSSK2 TUB TWIST1 UBQLN4 ULK2 USB1 USP1 UTY WDR48 WWC1 YLPM1 YPEL1 YY2 ZC2HC1A ZNF14 ZNF155 ZNF223 ZNF280B ZNF446 ZNF549 ZNF778 ZSCAN5A

Down-regulated or lower (300):
IFNA5, BTF3P11, ACOX3, SLC75A1, ZNF214, NDUFAF5, FGF23, NIT1, MAP3K12, CC2D1A, NME3, ANKH, BLZF1, TAF5, CALB1, PRKCB, OR1E1, SOX30, OCLM, FOXJ2, BTC, PTPRA, MAGEB3, CEP76, CRHR2,
PBX2, HRH4, TLK2, MMP14, CACNA1G, TBX2, RND3, MSRB1, PRKCI, KCNH6, ULBP1, ZNF695, NCR1, APOL5, RUFY3, HECW1, H4C6, CDK7, MGC2889, IRF2BP1, GPR135, HNRNPA3P1, TBC1D2B, OR1A1, PARD6A,
TBXA2R, ATP6V0A2, ROCK2, TSBP1, PCK2, WAC, ITFG2, BAD, PRR3, RPL10, CRADD, ANGEL2, TRIM9, ZNF688, ADGRD2, DTWD1, ZNF415, BPESC1, INPP5J, STEEP1, CAV3, RPS7, PARP6, TMEM209, ASF1A,
ACOXL, EXOSC1, SLC35A3, RPS28, SEPHS1, SRPRA, UPK1A, CDK8, E2F8, TNP2, MRPL19, IHH, TROAP, MLST8, PBOV1, FOXE3, URB2, KNL1, FRMPD4, AIPL1, MED14, LOC100507164, IFNA10, RPSA, INTS11,
TEDC2, MLH1, MBD5, RPS27, PSMD2, FAM224A, SPAM1, CLCA3P, POLR2J2, KCNJ5, PYHIN1, THNSL2, LDHB, GPATCH4, DOP1A, ANKRA2, NECAP1, LDAH, ING4, CCL11, PPP3CB, AMOT, MAPKAPK5, CACNG1, DYNC1LI1,
ADAMTSL2, RNF185, P2RY10, SPRYD7, DLX4, NR2E3, PCDH11Y, SOX14, ANKLE2, EXTL3, RAB40A, EXOG, DEDD, PDS5A, TECTA, CCHCR1, EZH2, TAS2R13, EPB41L4B, HPS1, TRMT61B, GNAT1, DVL3, PEX11A, LRRC2,
H4C1, TMEM8B, TMEM156, INSRR, CENPM, H3C12, ARMC8, PHLDB1, MYBBP1A, BCL2L11, FFAR3, RBM26, VPS45, FAAH, SYCP1, RHEB, CUL2, ZFP2, OR2J2, MTF2, PCDH11X, C5AR2, RFC1, MRPS2, ATAD2B,
GRM1, NUP54, TTTY2, SGF29, FAM193A, FAM135A, KLHDC10, CYFIP1, THOP1, PPBPP2, CIITA, PCIF1, EIPR1, DNMT1, HAUS5, ABT1, ZFTRAF1, CD180, AMDHD2, STK16, TPI1, EMC6, GALNT8, N4BP2L2-IT2, ST8SIA3,
SCLY, NOP56, CEP57, UBE3A, TASL, TAF6L, NEK3, TLL1, VPS33A, UNC13B, MORC1, GARNL3, TRAM2, ZNF675, PRDM5, ONECUT1, SMC4, PDE6C, REX1BD, NOL6, ENOPH1, MDFI, PDC, KLK15, TIMELESS,
ZSCAN32, ITGAE, SNAPC4, RPS3, NR2F6, ATOSB, GPR85, GUCA1A, JMJD7, FAM13C, NT5DC3, ELMO3, MTOR, FCRL2, NT5DC2, ADAM22, MRPS28, HOXA2, STAMBPL1, LOC100127886, GNGT1, SEC13, FANCG, PURG, USP27X,
BLVRA, RPS12, HTR7P1, PIN1, LRP10, RNASEH2B, NELFA, UBE3B, FYCO1, GNMT, OR2W1, GZMA, CA12, SLC31A2, RPUSD2, SLC18A1, KLHL22, ZNF157, SKIC3, USP8, RREB1, SERPINI2, ERCC1, RND1, DAGLA,
CNGA1, CDKL5, ZBP1, MAP2K7, SLC35B1, RAD51B, RALGAPB, RPS19, CYP2E1, PAK1, PSMD13, ARFGEF1, MSH4, CCDC144A, RPL17, SULT1C2, ECD, TRMT13, H2AC15, ATP6V1D, THTPA, NDUFAF4, MRPS16, TGFB1, ATP1B4
